BRD-A24396574_celastrol_HME1_24_h_0.37_um
Homo sapiens, Harmonizome dataset LINCS L1000 CMAP Signatures of Differentially Expressed Genes for Small Molecules

Set type: small molecule perturbation
Association: gene-small molecule associations by differential expression of gene following small molecule perturbation
Measurement: gene expression by L1000 assay

Increased expression (139):
DNAJB2 HMOX1 HSPA2 NR4A2 DUSP1 TUFT1 SLC31A1 ACKR3 CDC25A ARID4B TYROBP RAB11FIP1 HSPB8 GADD45B EPB41L3 NUPR1 ABHD4 SEC61B RHOB MXI1 NEFL GOLT1B FGL2 RB1CC1 TMEM45A
BTG1 DNAJB1 NEU1 EIF2AK3 HSPD1 SST OSER1 GFPT1 CD4 KLHL24 TFPI NTRK2 LCP1 CADM1 MAP1LC3B GAB2 ZNF91 MIR22HG SIK3 PCP4 SQSTM1 SERP1 ZNF426 CLDN3 DNAJB9
ZNF430 TSLIG2 RNMT LBH SDC2 PTPRD CTH HSPH1 IL10RA SMIM7 KLF4 EPHX1 CD24 IDS ID2 PLCB4 CCNL1 ATF3 GABARAPL1 SCGB1D2 CRYAB HSPA1A TRIM36 SLC12A2 SEC24A
SERPINF1 JMJD6 IL17RB NEFM MKRN1 SLC7A11 REG1A CHIC2 FKBP14 LYN NOD2 HSPB1 FASTKD5 PHGDH GNAS SATB2 SERINC5 STK38L KDM3A HSPA13 PPP1R15A ISG20 MLLT11 MSX1 FOXO4
CEBPG HSPA6 HERPUD1 ATF4 PELI1 SAT1 HLA-DQA1 ZNF394 1060P11.3 PDCD4 LCN2 CA1 RGS2 NGRN WT1 RIT1 KLHL21 DNAJA1 RRAGD HIVEP1 RIOK3 ARIH1 IKZF1 FTH1 DDIT3
IFRD1 CHMP1B NR4A3 ZFAND5 RAB29 TXNRD1 SLC1A4 TMEM176B ID3 KDM5B CRABP1 FAXDC2 ZC3H11A SFRP4

Decreased expression (116):
ABCD3 ADIRF AGTR1 AHNAK2 ANXA3 ANXA4 ANXA7 APEH AREG ARHGAP29 ARHGDIB ASPH AZGP1 B3GNT1 C1orf116 CA12 CA2 CAV1 CAV2 CBFB CCNA2 CCND1 CD59 CDC20 CDC42
DDB2 DKK1 DKK3 DLGAP5 DPYD DPYSL2 EBP EFEMP1 ELK3 ETV1 F3 FAM3C FASN FGG FSTL1 GPSM2 HMGA2 HMMR HPGD ICMT IGFBP6 IL1B IMPDH2 ITGA3 KIF20A
KYAT3 LAMB1 LAMC1 LAPTM4B LGALS1 LOXL2 LUM MBOAT2 MET MMP7 MRPL12 MTHFD1 MYOF NNMT NPY1R NRP1 NT5E PCLAF PCNA PDGFC PHLDA1 PLAU PLK1 POLR2L PON2
POSTN PPA2 PPP3CA PRMT1 PRSS23 PSD3 PSMB8 PTPN13 PTPRZ1 PXDN RAC2 RPA3 RRM2 SCUBE2 SDC1 SEPTIN11 SERPINB6 SERPINE2 SLC16A3 SMC1A SPARC SPINT2 SQOR SRI SRPX
STEAP1 SUCLG2 TACSTD2 TAGLN2 TAX1BP3 TFPI2 TGFBR2 TM4SF1 TNS3 TOP2A TPX2 TRAM2 TSPAN3 TSPAN4 TUBB ZNF185
